# cardiomyopathy DOID-0050700 human GSE9128 sample 781

Organism: Homo sapiens
Source: Enrichr library Disease Perturbations from GEO
Set type: genes differentially expressed in disease samples or models against controls
Resource: http://www.ncbi.nlm.nih.gov/geo/

Up-regulated or higher (290):
ACTL6A, ACTR3, ADM, ADRB2, AHSA1, AHSP, ALAS2, ALOX5AP, ANPEP, AP2M1, APOBEC3B, APOBR, AQP9, ASCC2, ATP6V0D1, BANF1, BATF, BCL2A1, BLNK, BLOC1S5, BLVRB, BSG, BST2, BTBD2, BTN3A3,
C11ORF48, C3AR1, CAPG, CASP1, CBR1, CBX1, CCL3, CCR2, CD14, CD163, CD180, CD72, CD79A, CD79B, CDA, CDC34, CDC37, CEBPD, CHST15, CITED2, CORO1A, CTSD, CX3CR1, CXCL1, CXCL2,
CXCL8, CXCR2, CYAT1, CYBA, CYBC1, CYP1B1, DCPH1, DCXR, DGKA, DOK2, DRAP1, DUSP1, DYNLL1, EAF2, EGR1, EGR2, EGR3, EIF2S3, ENO1, EPB42, FARSA, FASTKD1, FCGR1BP, FCGR1CP, FCGR2B,
FCGR3A, FCGR3B, FECH, FKBP2, FKBP5, FLI1, FOLR3, FOS, FOSB, FPR2, FRAT1, FRAT2, G0S2, GBP1, GCA, GET3, GIMAP4, GIMAP6, GLB1, GLRX, GLRX5, GLUL, GNAI2, GNB2, GRN,
GTF2E1, GTF2H5, H1-10, HBD, HBG2, HCK, HCP5, HK3, HLA-DQA1, HLX, HNRNPF, HPCAL1, HSPA1A, HSPA1B, HSPB1, ICAM2, IDH1, IFI16, IFI27, IFI35, IFI44L, IFIT1, IGF2R, IGHA2, IGHG2,
IGHG3, IGHV3-48, IGHV4-31, IGHV4-59, IGK, IGKC, IGKV1OR2-108, IGKV3D-15, IGKV4-1, IGL, IGLC7, IGLJ3, IGLL3P, IGLV1-40, IGLV1-44, IGLV2-11, IGLV2-23, IGSF6, IL10RB, IL1B, IL1R2, IMP3, IRF2, ISG15, JCHAIN,
JPT1, JRKL, KCNJ15, KIAA0040, KIAA0930, KMT5B, KRCC1, LAIR1, LGALS2, LILRA2, LILRA3, LILRA6, LILRB1, LILRB3, LILRB4, LOC100133862, LOC100510692, LOC652493, LPAR6, LY6E, MAD1L1, MANF, MARCHF1, MGAT2, MLIP,
MNDA, MPDU1, MPHOSPH8, MRPL15, MRPL34, MRPS31, MS4A1, MS4A4A, MVP, MX1, MYC, MYOF, MZB1, NAGK, NAIP, NBEAL2, NCF1, NCF1C, NCF4, NDUFAF1, NDUFS7, NFE2, NFIL3, NPL, NRBF2,
OAS1, OAS2, OGDH, OSBPL11, P2RY13, PAGR1, PCMT1, PCNA, PFKL, PGD, PLAC8, PLBD1, PLD3, PLEC, PNP, POLD4, POLR2E, POLR3K, POR, POTEKP, PRDX1, PRDX4, PREB, PRKCD, PSEN1,
PSMB8, PSMB9, PTGS2, PTPN6, PTPRCAP, PYCARD, RAC2, RBM47, RESF1, RGS2, RHOB, RIN2, RIPOR2, RNASE6, RPS6KA1, S100A11, S100A12, S1PR4, SDF4, SELENBP1, SERPINB2, SGK1, SIGLEC9, SLC1A5, SLC25A11,
SLC25A37, SLC27A3, SLC4A1, SMCO4, SNCA, SPI1, STAB1, STIP1, STX7, STXBP2, TAF12, TCL1A, TECR, THYN1, TKT, TLR2, TLR4, TLR5, TLR7, TLR8, TMEM176A, TMEM176B, TMEM230, TNFRSF17, TNFRSF1A,
TNFSF10, TNFSF13, TPST1, TREM1, TRIB1, TRIM58, TUT7, UBE2S, VASP, VNN1, VPREB3, VPS72, VSIG4, YIF1A, ZNF217

Down-regulated or lower (310):
ADNP2, AIMP1, AKAP8, AKR1C3, ALDH1A1, ANKHD1, AP1G1, AP3M2, ARB2A, ARHGEF7, ARID5A, ASNSD1, ATG14, ATG2A, ATP2B1, ATXN7, AUTS2, AVPI1, BAG3, BEX3, BHLHE40, BIRC2, BNIP2, BPI, BRD1,
BTBD1, BTG1, BTG3, CA2, CAVIN2, CBLB, CCDC59, CCL5, CCNC, CCNH, CCNL1, CD69, CD8A, CDC42SE1, CDK2AP1, CDK5RAP1, CDKN1A, CDR2, CEACAM8, CEBPZ, CGRRF1, CHD1, CIRBP, CLK1, CLK4,
CMPK1, CREM, CRY1, CSGALNACT2, CST7, CXCR4, DBF4, DCTN6, DDHD2, DDIT4, DDX21, DDX24, DDX47, DEFA4, DHX40, DKFZP586I1420, DNAJB1, DNAJC2, DUSP2, DUSP4, DUSP8, EIF1, EIF3E, ENC1, ENOPH1,
ERBIN, FAM13B, FAM8A1, FNBP4, GAB2, GABARAPL1, GALNT11, GATAD2A, GCC2, GGNBP2, GNG11, GNLY, GOLGA8H, GPRASP1, GSAP, GSK3B, GZMA, GZMB, GZMH, H2AC6, H2BC21, H3C10, HAUS3, HDC, HECA,
HERC1, HIF1A, HLA-DRB3, HMGXB4, HNRNPA1, HNRNPH3, HOPX, ID1, IDI1, IER3, IER5, IKZF5, IL18RAP, INPP4B, ITK, JAK1, JARID2, JMJD1C, JMJD6, JOSD1, JUN, KANSL2, KAT7, KBTBD2, KCMF1,
KDM3A, KIR2DS2, KIR3DL3, KLF10, KLF11, KLHDC2, KLHDC4, KLRB1, KLRC3, KLRF1, LCN2, LEPROTL1, LOC100272216, LOC100507315, LOC150776, LOC440434, LTF, MAFF, MAN2A1, MAP3K4, MAP3K7CL, MATR3, MCM6, MEIS1, MGAT4A,
MLH3, MMD, MNT, MOAP1, MS4A3, MTCH1, MTR, MXRA7, MYBL1, MYLK, NACA, NAE1, NAXD, NECAP1, NELL2, NEMF, NFKBIA, NFKBIE, NR1D2, NR4A2, NRGN, NUP153, NUP58, OFD1, OLFM4,
PCIF1, PCNP, PCNT, PDE4D, PDZD8, PELI1, PELI2, PER1, PF4, PF4V1, PFKFB3, PGGHG, PIK3IP1, PIK3R1, PNMA1, POLR3E, PPBP, PPIF, PPM1B, PPP1R16B, PPP2R2A, PRKAA1, PRKAR2B, PRKCH, PRKRIP1,
PRKX, PRPF3, PTBP2, PTPN4, PTS, RAB20, RAB9A, RABGGTB, RAP1GAP2, RAP2C, RASGRP1, RBM15, RBM39, REV1, RGCC, RGPD8, RGS1, RIPK1, RLF, RNF103, RNF11, RNF138, RNF139, RNF38, RNF4,
RORA, RRAGC, RUNX3, SAMSN1, SARAF, SATB1, SCAF4, SCAF8, SCD5, SCML1, SEC24B, SECISBP2, SERTAD2, SH2D2A, SHLD2, SIAH1, SIK1, SLBP, SLC25A36, SLC7A5, SMAD7, SMAP1, SMG1P2, SMNDC1, SMURF2,
SNRPA1, SPON2, SREK1, SRSF11, STAM, STAT4, STK17B, STK26, STRAP, SUPV3L1, SUZ12, TASOR2, TBC1D15, TCERG1, TENT4A, TENT5C, TFRC, TGFBR3, THUMPD2, TIPARP, TMEM135, TNFAIP3, TOB1, TOPBP1, TRAPPC10,
TRIM13, TSC22D1, TSPAN32, TSPOAP1, TSPYL2, TSPYL4, TUBB6, TXK, UAP1, UBE2E3, USP14, USP16, USP3, USP47, USPL1, VCPKMT, WBP11, WDR91, XIST, YES1, YPEL5, YTHDC1, ZBTB11, ZBTB25, ZC3H7A,
ZDHHC7, ZFAND6, ZMIZ1, ZNF12, ZNF331, ZNF394, ZNF395, ZNF91, ZNHIT6, ZSWIM8-AS1

Study: GSE9128
